Organism: Rattus norvegicus
Source: Enrichr library DrugMatrix
Set type: genes differentially expressed in rat or human cells and tissues after a compound
Resource: https://ntp.niehs.nih.gov/drugmatrix/

Up-regulated or higher (305):
Pgrmc1, LOC498277, Slc10a1, Hmgcs1, Abcc2, Chka, Osgin1, Slc22a18, Lyplal1, Tpt1, Psme1, Psmd4, Hand1, Cyp1a1, Uox, Adi1, Rps10, Pld2, Lsm12, C18h18orf32, Adh1c, Atp5pb, Fgb, Adora3, Ldlr,
Nipsnap3a, Cyp2a2, Grpel1, C1qbp, Gabarap, Akr7a3, Plg, Slc25a20, Bach1, Fads1, Cebpa, Banf1, Ppa1, Hpn, Ppm1a, Rad23b, Nr1h4, Selenoi, Canx, Med1, Rps8, Cyb5a, Acaa2, Inhbe, Slpi,
Rps11, Psmd2, Sc5d, Cfl1, Ndufb11, Atp5mc1, Cyp3a23-3a1, Zfp36l1, Hspe1, Cpn1, P4hb, Larp1, Chd4, Srsf11, Tmt1a, Hmga2, Cldn3, Tnf, Slc6a13, Cstb, Slc7a9, Arf5, Cela1, Lcat, Sod1,
Mrpl15, Ldha, Rps19, Gk, Xylb, Slc22a1, Cideb, Hal, Acox1, Cyp4f6, Cib2, UGT1A6, Pef1, Popdc2, Map2k1, Cbr4, Cept1, Txn1, Cth, Alpk3, Ppp2r1b, Amacr, Eef1g, Nudt7, Rpl29,
Ptpa, Sec11a, Vps51, Cdh1, Kynu, Usp5, Nptxr, Vamp5, Pabir1, Rps20, Cmc1, Acta2, Mgat3, Mpst, Prdx2, Hsd17b2, Slc2a2, Stmp1, Apoc1, Gstm1, Ephx1, Lage3, Sqor, Rnf114, Dmgdh,
Decr1, Eef1b2, Klf15, Cltc, Ltbp4, Fbp1, Alb, Tmbim6, S100a16, Slc25a3, Hsd17b12, Dusp2, Fcgrt, Napa, Mmp2, Dapk1, Psma1, Tob2, Dazap1, Dctpp1, Atp5po, Hnrnpa1, Rab11b, Avpr1a, LOC120102456,
Gjb1, Fkbp1a, Ctsh, Acaa1b, Clcn1, Abcb11, RGD1309362, Rpl32, Phlda3, Abhd14b, Acsm2, LOC120101643, Copg1, Lrpprc, Cyp1a2, Csad, Alad, Nt5e, Glod5, Rpsa, Mdh2, Ldhal1, Ubqln1, Dusp7, Tacr1,
Mrpl18, Khk, Mrps5, Pnrc1, Acox2, Ghdc, Tm4sf4, Ppp4r3a, Tmem205, Thada, Mpdu1, Apoa2, Mst1, Cpt2, Fabp1, Timm23, Hacl1, Psmb7, Gstt3, Retsat, Mrpl17, Slc27a2, Mterf4, Creg1, Lgals8,
Tsku, Chst10, Cox14, Fech, Gckr, Arf4, Serpind1, Perp, Psmc1, Sigmar1, Pcsk7, Map3k12, Ppif, Cdc42, Smpd1, Gldc, Sult1e1, Calm3, Ehhadh, Eif2s2, Cdk1, Mgat1, Akr1d1, Tubb5, Pecr,
Fbxo9, Dynll1, Pts, Rack1, Pdk2, Selenow, Atp5mc2, Sdhd, Cxxc5, Acadvl, Rai14, Orm1, Suclg1, Fabp7, Scn4a, Agt, Psmd11, Ybx3, Pdia4, Tat, Serpina3m, Pkdcc, CES5, Nlgn2, Vkorc1,
RGD1561181, Hadhb, Mag, Mrps23, Cyp2c22, Ninj1, Hsd3b7, Ltap1, Aadat, Tuba1b, Nedd4, Fah, Mal2, Cox5a, Tubb4b, Psma6, Srm, Psmd3, Rps17, Rpl6, Gck, Acsl1, Nop9, Gsta2, Comt,
Herpud1, Psmb3, Ephx2, Snrpb, Faap24, Hmgb2, Calm2, Me1, Prdx1, Acadm, Mlycd, Scarb1, Crot, Npm1, Wdr83os, Tmem14c, Selenof, Myh9, Asxl1, Proc, Ndufs7, Akap4, Icam1, Fmo5, Eif2s1,
Eif4g2, Apoe, Clpx, Stmn1, Psmd9

Down-regulated or lower (295):
Abat, Abhd8, Abi1, Acadl, Acss2, Acy1, Adtrp, Ahcy, Akr1a1, Akr1c14, Alcam, Aldh6a1, Amfr, Ammecr1l, Anapc11, Ankrd13c, Anp32e, Apcs, Apoa5, Arap1, Asgr1, Asic3, Atp1b1, Atp5f1a, Atp5mc3,
Atp5mf, Azgp1, Bcap31, Bckdhb, Bkgd, Bnip3l, Bri3, C13h1orf115, C1s, C3, C9, Carhsp1, Cbs, Ccdc43, Ccdc47, Ccl6, Cd1d1, Cd302, Cd74, Cdc50a, Cdh17, Cdo1, Ces1c, Cfi, Chmp5,
Churc1, Cisd1, Cisd3, Clk4, Clp1, Clu, Cmpk1, Commd8, Cops2, Cops6, Cox7a2l, Cox7b, Cp, Cpb2, Creld2, Ctsf, Cul3, Cxcl12, Cxcl9, Cyp2c11, Cyp2c6, Cyp2e1, Cyp2f4, Cyp3a18, Cyp51,
Dcxr, Ddc, Ddx50, Dgat2, Dhtkd1, Diaph1, Dio1, Dnajc3, Dnase1l3, Dnpep, Dpagt1, Dpys, Dynlt3, Echdc2, Echs1, Eif5, Emc10, Emc2, Esd, F10, Fahd2a, Fasn, Fcna, Fetub, Fkbp11,
Fndc3a, Ftcd, Fth1, G0s2, G6pc1, Gbe1, Glul, Gnmt, Grhpr, Gsta3, Gucy1b2, Haao, Hadh, Hao2, Havcr1, Hnrnpm, Hp, Hprt1, Hrg, Hsd17b6, HSD3B, Hspa5, Hspa8, Ibsp, Ip6k1,
Irak1, Isca2, Itih3, Itih4, Kank1, Katnbl1, Kcne2, Pnp, Klkb1, Lamp1, Lamp2, Lamtor2, Lhpp, Lias, Map2k5, Mat1a, Mat2b, Mbl1, Mgat4b, Mgst1, Mkln1, Mogs, Mpc1, Mpnd, Mrpl16,
Mrpl28, Msmo1, Msrb1, Mtarc1, Mtarc2, Mtus1, Mvk, Mxd4, Ndufa5, Ndufb5, Ndufb7, Ndufv2, Nfe2l2, Nipsnap1, Nit1, Nit2, Nme2, Npc2, Nqo1, Nr0b2, Nr1h3, Nrbp2, Nsdhl, Oaf, Os9,
Pacc1, Pah, Papss2, Pbld1, Pcca, Pccb, Pck1, Pemt, Pex13, Pex5, Pgk1, Pigr, Pitpnb, Pkig, Pklr, Pmvk, Pon1, Ppp1r3c, Prkd3, Prl3a1, Prodh1, Prodh2, Prph, Psma4, Psma5,
Psmc2, Psme4, Pxmp2, Rab11a, Rab17, Rab29, Rarres2, Rbis, Rbp1, Rcbtb2, Reln, Rheb, Rida, Rnase4, Rnaset2, Rnf10, Rnf128, Rnf130, Rnf19a, Rpl10, Rpl12, Rpl23, Rpl39, Rps6, Samm50,
Sar1b, Scp2, Sdf4, Sdhb, Selenop, Serbp1, Serp1, Serpina10, Serpina11, Serpina3c, Serpina3n, Serping1, Shmt2, Slc19a2, Slc25a10, Slc37a4, Slco2b1, Smad5, Snx5, Sod2, Son, Sorbs1, Sparc, Spcs3, Spp2,
Srd5a1, Ssx2ip, St3gal6, Stac3, Stt3b, Sult1a1, SULT1C1, Sult2a1, Tars1, Tbca, Tcp1, Tgoln2, Tln2, Tm9sf2, Tmcc2, Tmed7, Tmed9, Tmem150a, Tmem176a, Tmem256, Tram1, Trpm7, Tsen34, Tst, Ttn,
Txndc15, Uba2, Ubl3, Ubl4a, Ugdh, Ugp2, Ugt2b15, Uqcrh, Urah, Urod, Use1, Vdac2, Vegfa, Vtn, Wsb2, Xpo7, Yipf1, Ythdf1, Zdhhc16, Zfand6

Gene set: Benoxaprofen-20 mg/kg in CMC-Rat-Liver-1d
